Set: Genes Up-Regulated In Expression In Cerebrum Of 27 Wk R6/1 HD Mice GSE3621
Species: Homo sapiens
Database: Enrichr library HDSigDB Human 2021
Study: GSE3621
Set type: gene signatures collected for Huntington's disease research
Resource: https://www.hdinhd.org/

Genes (110):
- ABCA1 (ATP binding cassette subfamily A member 1)
- ACY3 (aminoacylase 3)
- AFF2 (ALF transcription elongation factor 2)
- ANGPT1 (angiopoietin 1)
- APOD (apolipoprotein D)
- ARMC8 (armadillo repeat containing 8)
- ATAD2B (ATPase family AAA domain containing 2B)
- BMI1 (BMI1 proto-oncogene, polycomb ring finger)
- BMP4 (bone morphogenetic protein 4)
- BMP5 (bone morphogenetic protein 5)
- BRCA1 (BRCA1 DNA repair associated)
- BST2 (bone marrow stromal cell antigen 2)
- CAPN10 (calpain 10)
- CBX4 (chromobox 4)
- CCND1 (cyclin D1)
- CCND2 (cyclin D2)
- CD70 (CD70 molecule)
- CD82 (CD82 molecule)
- CEP89 (centrosomal protein 89)
- CGA (glycoprotein hormones, alpha polypeptide)
- CHDH (choline dehydrogenase)
- CIDEA (cell death inducing DFFA like effector a)
- CKS1B (CDC28 protein kinase regulatory subunit 1B)
- CKS2 (CDC28 protein kinase regulatory subunit 2)
- CNTN6 (contactin 6)
- COMMD3-BMI1 (COMMD3-BMI1 readthrough)
- CP (ceruloplasmin)
- CRABP2 (cellular retinoic acid binding protein 2)
- DPYD (dihydropyrimidine dehydrogenase)
- EIF2AK2 (eukaryotic translation initiation factor 2 alpha kinase 2)
- ETFBKMT (electron transfer flavoprotein subunit beta lysine methyltransferase)
- FMOD (fibromodulin)
- GADD45GIP1 (GADD45G interacting protein 1)
- GBP1 (guanylate binding protein 1)
- GBP2 (guanylate binding protein 2)
- GBP3 (guanylate binding protein 3)
- GBP4 (guanylate binding protein 4)
- GBP7 (guanylate binding protein 7)
- GUF1 (GTP binding elongation factor GUF1)
- H2AC4 (H2A clustered histone 4)
- H2AC8 (H2A clustered histone 8)
- HABP4 (hyaluronan binding protein 4)
- HFE (homeostatic iron regulator)
- HLA-DQA1 (major histocompatibility complex, class II, DQ alpha 1)
- HLA-DQA2 (major histocompatibility complex, class II, DQ alpha 2)
- IFI27 (interferon alpha inducible protein 27)
- IFI27L1 (interferon alpha inducible protein 27 like 1)
- IFI27L2 (interferon alpha inducible protein 27 like 2)
- IFI35 (interferon induced protein 35)
- IFI44 (interferon induced protein 44)
- IFIT1 (interferon induced protein with tetratricopeptide repeats 1)
- IFIT1B (interferon induced protein with tetratricopeptide repeats 1B)
- IFIT3 (interferon induced protein with tetratricopeptide repeats 3)
- IFITM1 (interferon induced transmembrane protein 1)
- IFITM2 (interferon induced transmembrane protein 2)
- IFITM3 (interferon induced transmembrane protein 3)
- IGFBP2 (insulin like growth factor binding protein 2)
- IRF7 (interferon regulatory factor 7)
- IRGM (immunity related GTPase M)
- ISG15 (ISG15 ubiquitin like modifier)
- LGALS3BP (galectin 3 binding protein)
- LGALS9 (galectin 9)
- LGALS9B (galectin 9B)
- LGALS9C (galectin 9C)
- LMAN1 (lectin, mannose binding 1)
- LPCAT2 (lysophosphatidylcholine acyltransferase 2)
- MARCKS (myristoylated alanine rich protein kinase C substrate)
- MNDA (myeloid cell nuclear differentiation antigen)
- MRI1 (methylthioribose-1-phosphate isomerase 1)
- MRLN (myoregulin)
- NFE2L3 (NFE2 like bZIP transcription factor 3)
- NFYA (nuclear transcription factor Y subunit alpha)
- NPAT (nuclear protein, coactivator of histone transcription)
- OASL2P (2'-5' oligoadenylate synthetase like 2, pseudogene)
- OGN (osteoglycin)
- ONECUT2 (one cut homeobox 2)
- PARP12 (poly(ADP-ribose) polymerase family member 12)
- PARP9 (poly(ADP-ribose) polymerase family member 9)
- PDPN (podoplanin)
- PLA2G4A (phospholipase A2 group IVA)
- PLA2G5 (phospholipase A2 group V)
- PLD6 (phospholipase D family member 6)
- PMM2 (phosphomannomutase 2)
- POLR2A (RNA polymerase II subunit A)
- PRG4 (proteoglycan 4)
- PSMB8 (proteasome 20S subunit beta 8)
- PYHIN1 (pyrin and HIN domain family member 1)
- RASGRF1 (Ras protein specific guanine nucleotide releasing factor 1)
- RBIS (ribosomal biogenesis factor)
- RGS13 (regulator of G protein signaling 13)
- RPS20 (ribosomal protein S20)
- RTP4 (receptor transporter protein 4)
- SAMD9L (sterile alpha motif domain containing 9 like)
- SEMA3D (semaphorin 3D)
- SFMBT2 (Scm like with four mbt domains 2)
- SIN3B (SIN3 transcription regulator family member B)
- SLC5A5 (solute carrier family 5 member 5)
- SMOC1 (SPARC related modular calcium binding 1)
- TAF15 (TATA-box binding protein associated factor 15)
- TCERG1 (transcription elongation regulator 1)
- TPX2 (TPX2 microtubule nucleation factor)
- TRIM25 (tripartite motif containing 25)
- TRNAU1AP (tRNA selenocysteine 1 associated protein 1)
- USP18 (ubiquitin specific peptidase 18)
- USP41P (ubiquitin specific peptidase 41, pseudogene)
- XAF1 (XIAP associated factor 1)
- XPA (XPA, DNA damage recognition and repair factor)
- ZC3HAV1 (zinc finger CCCH-type containing, antiviral 1)
- ZMYM3 (zinc finger MYM-type containing 3)
- ZNF606 (zinc finger protein 606)
